# LJP006 MDAMB231 3H-sirolimus-3.33

Organism: Homo sapiens
Source: Enrichr library LINCS L1000 Chem Pert
Set type: genes differentially expressed after treatment with a drug or compound
Resource: https://clue.io/

Up-regulated or higher (33):
TGFBI, JCHAIN, CPVL, PLCB4, TSPAN8, SFRP1, SPTBN1, PTGER4, MTMR11, LEF1, C4BPA, HLA-DRA, NEFL, TRIM22, BID, AMIGO2, CD55, CXCL12, DDB2, FGFR4, DLK1, CD44, DUSP1, CLEC2B, KRT15,
LAMA3, TFPI, PDGFRA, MANSC1, IKBKE, C2CD2, TM4SF1, LYZ

Down-regulated or lower (23):
- MYBPC1 (myosin binding protein C1)
- ACTA2 (actin alpha 2, smooth muscle)
- CCDC86 (coiled-coil domain containing 86)
- CLU (clusterin)
- CLC (Charcot-Leyden crystal galectin)
- TUBB3 (tubulin beta 3 class III)
- PRKAR2B (protein kinase cAMP-dependent type II regulatory subunit beta)
- SST (somatostatin)
- TUBB2A (tubulin beta 2A class IIa)
- ENPP2 (ectonucleotide pyrophosphatase/phosphodiesterase 2)
- GNB1 (G protein subunit beta 1)
- UCHL1 (ubiquitin C-terminal hydrolase L1)
- SIRT3 (sirtuin 3)
- AKR7A3 (aldo-keto reductase family 7 member A3)
- CDC42 (cell division cycle 42)
- PRG2 (proteoglycan 2, pro eosinophil major basic protein)
- ARPP19 (cAMP regulated phosphoprotein 19)
- TMSB15A (thymosin beta 15A)
- GUCY1A1 (guanylate cyclase 1 soluble subunit alpha 1)
- NRIP1 (nuclear receptor interacting protein 1)
- RAD51C (RAD51 paralog C)
- ATP1A2 (ATPase Na+/K+ transporting subunit alpha 2)
- CREB1 (cAMP responsive element binding protein 1)
